Organism: Homo sapiens
Source: Harmonizome dataset Carcinogenome Chemical Perturbation Carcinogenicity Signatures
Set type: small molecule perturbation
Association: gene-small molecule perturbation associations by differential expression of gene following small molecule perturbation
Measurement: gene expression by L1000 assay

Increased expression (52):
- HSPA1A (heat shock protein family A (Hsp70) member 1A)
- DDIT4 (DNA damage inducible transcript 4)
- EGR1 (early growth response 1)
- KIFBP (kinesin family binding protein)
- BAG3 (BAG cochaperone 3)
- JUN (Jun proto-oncogene, AP-1 transcription factor subunit)
- CNPY3 (canopy FGF signaling regulator 3)
- HSPA1B (heat shock protein family A (Hsp70) member 1B)
- IER3 (immediate early response 3)
- CXCL2 (C-X-C motif chemokine ligand 2)
- DIPK1A (divergent protein kinase domain 1A)
- DNAJB1 (DnaJ heat shock protein family (Hsp40) member B1)
- PPARG (peroxisome proliferator activated receptor gamma)
- FOSL1 (FOS like 1, AP-1 transcription factor subunit)
- TBPL1 (TATA-box binding protein like 1)
- DHX29 (DExH-box helicase 29)
- INPP4B (inositol polyphosphate-4-phosphatase type II B)
- P4HA2 (prolyl 4-hydroxylase subunit alpha 2)
- ZFP36 (ZFP36 zinc finger CCCH-type)
- HERC6 (HECT and RLD domain containing E3 ubiquitin protein ligase family member 6)
- MLLT11 (MLLT11 transcription factor 7 cofactor)
- GFOD1 (Gfo/Idh/MocA-like oxidoreductase domain containing 1)
- CCDC85B (coiled-coil domain containing 85B)
- HMOX1 (heme oxygenase 1)
- CARMIL1 (capping protein regulator and myosin 1 linker 1)
- TRIB3 (tribbles pseudokinase 3)
- P4HTM (prolyl 4-hydroxylase, transmembrane)
- LOC102724023 (glutamine amidotransferase class 1 domain containing 3B)
- TIPARP (TCDD inducible poly(ADP-ribose) polymerase)
- RRAGA (Ras related GTP binding A)
- PMM2 (phosphomannomutase 2)
- ADRB2 (adrenoceptor beta 2)
- WASHC4 (WASH complex subunit 4)
- NFATC4 (nuclear factor of activated T cells 4)
- GPATCH8 (G-patch domain containing 8)
- GADD45B (growth arrest and DNA damage inducible beta)
- MYC (MYC proto-oncogene, bHLH transcription factor)
- AXIN1 (axin 1)
- TBP (TATA-box binding protein)
- HYOU1 (hypoxia up-regulated 1)
- GSTZ1 (glutathione S-transferase zeta 1)
- PEX11A (peroxisomal biogenesis factor 11 alpha)
- FOSB (FosB proto-oncogene, AP-1 transcription factor subunit)
- MAP7 (microtubule associated protein 7)
- KCNK1 (potassium two pore domain channel subfamily K member 1)
- JMJD6 (jumonji domain containing 6, arginine demethylase and lysine hydroxylase)
- HSPA6 (heat shock protein family A (Hsp70) member 6)
- NPDC1 (neural proliferation, differentiation and control 1)
- DNAJB4 (DnaJ heat shock protein family (Hsp40) member B4)
- UBR7 (ubiquitin protein ligase E3 component n-recognin 7)
- IKZF1 (IKAROS family zinc finger 1)
- RFC2 (replication factor C subunit 2)

Decreased expression (44):
COG7, PCCB, TARBP1, ZNF586, CD58, SLC35F2, CNDP2, TRAP1, CCNB1, LRPAP1, COG2, IARS2, LDHD, CCNB2, GNAS, FGFR4, TLCD3A, TLR4, YTHDF1, LOC124907782, DNAJA3, ICAM3, EIF5, CDC25B, PEG10,
BLCAP, HEATR1, SKIC2, TMEM164, MAT2A, FAN1, TERT, CIAPIN1, ABCB6, ERBB2, AKAP8, HSD17B11, ZDHHC6, GCDH, PIGN, WDR7, TBC1D10C, SCCPDH, COQ9

Gene set: CRCGN014_HEPG2_3H:G03
p-rosaniline.hcl 40.0 um perturbation at 3 h in HEPG2 (Carcinogenome)
